Organism: Homo sapiens
Source: Enrichr library Drug Perturbations from GEO
Set type: genes differentially expressed after treatment with a drug or compound
Resource: http://www.ncbi.nlm.nih.gov/geo/

Up-regulated or higher (333):
PARP9, OAS3, LMNB1, RAB2B, DLEU2, ENKUR, CXCL11, NT5C3A, NUCB1, GPR21, TCF7L2, MID1IP1, FAM86B1, ZACN, UBE2L6, HSH2D, SNAPC3, NR1D2, POC1B, P2RY12, TDRD7, FYB1, DDX60, MICA, EPSTI1,
CASP5, BEND2, MMRN1, PRRG4, LOC100506935, USP18, H2BC21, DHX58, LOC441124, SLC5A4, CACNG6, ZNF322P1, SCML1, PLEKHM1, C9ORF38, UBQLN2, FGL2, AMIGO2, CD3E, GBP1, GCH1, ZNF354B, KRT72, IRF2, LGALS9,
SCO2, ETV7, LOC100507525, CA2, JAK2, LGALSL, EPB41L3, TRIM5, MYL3, IFITM3, TMEM176A, ANKRD55, CMPK2, XK, PGAP1, IFI27, C1GALT1, SLC25A43, SLC6A12, RGL1, FKBP1A, GRINA, SCARB2, TRIM22, LAMP3,
DEFB118, FAM225A, SLC22A15, GBP4, IFI44L, MMD, HBD, IFITM2, ARRDC3, SIDT1, GBP3, H2AC8, RIGI, WARS1, TBC1D19, MTMR4, WASF3, TRIM58, KLHDC7B, GDPD2, SAMD4A, TMEM255A, CD69, MEST, ADAR,
PLK2, FHIT, DUSP6, STARD4, ANKRD22, GBP2, SAMD9L, EPB42, TMED7, OAS1, APOL6, ZNG1F, LOC100506979, H2AC11, TMEM123, CMTR2, SLC31A2, C5AR1, TXK, SGMS2, PARP14, IFI6, MT1H, CD164, KLF10,
SRFBP1, ZBTB16, IL15, TAP2, ELOVL7, SPATA31H1, SERPING1, FMNL2, PARP12, CTSL, LINC00408, PRKAR2B, FKBP5, IFI35, SYT2, TNFSF13B, STK17B, LOC100510649, MOV10, FOSB, LOC100507560, SP110, AXL, TLR7, LINC02873,
AMBN, TTTY6, ADTRP, HSF5, CDKN1C, LINC00487, LINC01347, SAMD9, ID1, IRF7, TUBB1, ISG15, H3C10, HEG1, WBP2, LRRC25, FBXO6, MT2A, LY6E, CEMIP2, DACT1, FKBP9, TMX1, RSAD2, SMAP2,
IDO1, IFITM1, SLC5A5, MARCKS, TMEM45A, MLH3, KLF4, RAB10, HEATR3, LOC285957, SRGAP2C, TCN2, GLUL, IFNG, MS4A4A, CRNKL1, LY75, H2AC6, CAMK2D, SLC38A6, SIGLEC1, PLSCR1, XAF1, CEACAM1, BGLT3,
PSME2, CD38, EPHB2, IPO4, MOB1A, ACADM, CLMAT3, RB1, TTC7B, OXER1, ZDHHC20, PF4V1, DSC1, ITGA4, FSD2, SERPINB2, LRRK2, UBA2, TOR1B, SNX10, HERC5, MT-ND6, LOC100507025, FCGR1CP, CLIC2,
CLC, HSPA1B, CISH, OASL, HSPH1, GPR155, DCPH1, DDX60L, HESX1, MYOF, RETREG1, SPATS2L, STAT2, MAP3K7CL, FLT3, CUL1, PNPT1, THEMIS, IFIT1, NHSL2, CCL8, SGMS1, STAT1, APOBEC3A, RGS1,
ACSL1, FOLR1, TMEM140, CHMP5, FCGR1BP, LOC101927027, LOC645984, RNF157, EPHA2, MX2, PPM1K, TMA16, UBE2D1, SCYL2, ZNF354A, ERICH3, TYMP, NEXN, SLFN5, CENPK, MORC3, STX1A, RGS18, RNASE2, HSPA1A,
LRIF1, SMG1P5, HHIPL2, EIF2AK2, HBB, HPSE, KMO, CAVIN2, CXCL9, PSTPIP2, DTX3L, LAP3, EXOC8, EWSAT1, FCGR3B, IFI44, CXCL10, LINC02915, ALDH9A1, AIDA, ALAS2, JUN, TAS2R13, ASAP2, DPP4,
HBA1, SCLT1, LGALS3BP, AKAP19, LOC100190986, PPIP5K2, NIPSNAP3A, MX1, MT1HL1, AHR, FRMD3, TNFSF10, NORAD, CYP2J2, HBG2, JUND, IFIT3, GMPR, UGDH, EPS8, PAMR1, OAS2, FOS, CCL2, PER2,
TMEM169, PIP4P2, NAT8B, DHRS9, NUDCD1, CHUK, JUP, ZNF542P

Down-regulated or lower (267):
TMEM200B, LOC100506828, NRF1, ANXA2R, SMIM10L2B, ETFB, ABCB1, MIAT, DPEP2, BLM, DYRK4, ZBTB42, NCBP2AS2, MYL6B, SPIB, BMF, EML6, ANAPC15, FCRL3, LOC338620, NOPCHAP1, DUSP11, GPR34, LOC100510175, SERPINB10,
CMTM2, ABCB4, WNT9B, ZNF14, GLIDR, PPP1R14A, ROMO1, TNFRSF13B, LOC339988, SYT17, ADGRE3, KLRK1, RRAS2, CLMB, BOLA2, SSR4, MGAM, NOP10, SEC11C, C12orf57, LAMTOR4, GNLY, ZCCHC24, FCGR2B, KIF21A,
LOC100288781, TNFSF9, NGDN, PKIG, FKBP2, PRC1, TMEM107, PAK6, LOC100505608, IGKV3D-15, FMC1, DLG5, CBR3, VSTM1, LOC285181, CST7, CDRT4, ZNF416, PROK2, IL1A, FAM216A, HINT2, CCL3, ATP5PD, LOC100131541,
METTL18, COL23A1, NUP85, ST20-AS1, HPR, CAPN12, LOC100272216, ANXA1, MRPL21, HENMT1, CRIP1, BOLA1, RPH3A, MRPL39, IL1B, CD1C, COCH, CCL4, DNLZ, HLA-DPB2, LGR6, CLIC3, FIS1, CACNA2D2, DOK7,
PTGFRN, ZG16, NUDT16L1, BOLA3-DT, PNOC, ELOVL4, EID2B, CD19, TMEM256, YAE1, HYMAI, LOC100287927, TBXAS1, DGCR6, FGF9, ZNF600, SIGLEC15, IGLV1-36, PPP1R35, BAD, LOC100507286, SEMA4C, KANSL1-AS1, FLVCR1-DT, COL9A3,
SGCE, SURF2, SHCBP1, LOC100506266, UBXN1, TMEM74B, RAB40B, SIGLEC17P, RUBCNL, LOC100128868, FAM30A, RUNX1-IT1, SNHG9, TNF, CD83, SELENOM, CLEC10A, CXCL8, MATK, PSMD6-AS2, CCR9, LOC644613, IK, LOC100289098, AHRR,
LOC728024, LOC100131993, RASGEF1A, PET100, LOC100287039, SCARNA17, ZNF439, CMC1, ZCCHC18, CENPS, MZB1, LINC00926, AGAP1, BNIP1, EPHA4, B3GNT8, RPL39L, LOC100507168, COXFA4L3, SLC44A1, PHF5A, UXT, WLS, RBKS, CD37,
ANG, TNFRSF17, HP, S1PR4, TLCD3A, LOC101928307, TAF12, IMPA2, LOC100127972, SLC75A1, WDR54, TEFM, NUDT2, CXCR6, FOLR3, ACOT13, PRSS23, P3H4, PTGDS, IMP3, RAB9A, LOC100130428, HARS2, LOC100507153, ST8SIA1,
CDA, UROD, SSNA1, ALMS1-IT1, TNIP3, VSIG4, TPRG1, TSFM, GZMK, CYP27A1, LOC284513, RPS19BP1, PMS2P9, CXCL1, PERP, IER3, ZIK1, MYOM1, LOC652493, BABAM2-AS1, MDP1, KLRC3, IGHG2, LOC100506100, GPR15,
VMO1, MZT2A, DHRS7, CHKB-DT, SLC25A14, ZNF34, CXCL3, EBF1, DHRS13, LOC100289297, MYOM2, SPNS3, CCL20, FGFBP2, CLMN, SWI5, HAGHL, P2RY2, SPOCK1, MIEF2, TOGARAM2, ANKRD39, CIPC, USE1, PPP3CA-DT,
ZNF738, LINC00528, MGC12488, LINC01963, FAM185A, LTF, UQCC3, ITGAE, DPCD, ZNF786, A2M-AS1, DUSP2, H4C3, LOC100286909, CEP131, CLDN12, GLRX2

Gene set: Interferon beta-1b DB00068 human GSE26104 sample 3185
Study: GSE26104
